CPC006 MCF7 6H-chemistry 2804-10.0
Homo sapiens, Enrichr library LINCS L1000 Chem Pert

Set type: genes differentially expressed after treatment with a drug or compound
Resource: https://clue.io/

Up-regulated or higher (137):
- REG1CP (regenerating family member 1 gamma, pseudogene)
- GREM2 (gremlin 2, DAN family BMP antagonist)
- HEMK1 (HemK methyltransferase 1, mitochondrial release factors N(5)-glutamine)
- HSPH1 (heat shock protein family H (Hsp110) member 1)
- NOP16 (NOP16 nucleolar protein)
- CCR3 (C-C motif chemokine receptor 3)
- VWA7 (von Willebrand factor A domain containing 7)
- AURKA (aurora kinase A)
- PRCP (prolylcarboxypeptidase)
- AASS (aminoadipate-semialdehyde synthase)
- FAM153A (family with sequence similarity 153 member A)
- CDHR1 (cadherin related family member 1)
- KNL1 (kinetochore scaffold 1)
- HSP90B1 (heat shock protein 90 beta family member 1)
- ATP2B3 (ATPase plasma membrane Ca2+ transporting 3)
- EP300 (EP300 lysine acetyltransferase)
- NALF1 (NALCN channel auxiliary factor 1)
- DDX23 (DEAD-box helicase 23)
- DICER1 (dicer 1, ribonuclease III)
- ATP11A (ATPase phospholipid transporting 11A)
- ICAM3 (intercellular adhesion molecule 3)
- NREP (neuronal regeneration related protein)
- CLDN7 (claudin 7)
- HNRNPAB (heterogeneous nuclear ribonucleoprotein A/B)
- FOXC2 (forkhead box C2)
- LAP3 (leucine aminopeptidase 3)
- CLN3 (CLN3 lysosomal/endosomal transmembrane protein, battenin)
- COX16 (cytochrome c oxidase assembly factor COX16)
- SYNGR3 (synaptogyrin 3)
- KLHL21 (kelch like family member 21)
- HCRT (hypocretin neuropeptide precursor)
- ABCA5 (ATP binding cassette subfamily A member 5)
- DDX18 (DEAD-box helicase 18)
- IGHM (immunoglobulin heavy constant mu)
- ANXA2P2 (annexin A2 pseudogene 2)
- AKAP9 (A-kinase anchoring protein 9)
- LOXL1 (lysyl oxidase like 1)
- FAM13B (family with sequence similarity 13 member B)
- PPCDC (phosphopantothenoylcysteine decarboxylase)
- DGCR11 (DiGeorge syndrome critical region gene 11)
- MPC2 (mitochondrial pyruvate carrier 2)
- ASRGL1 (asparaginase and isoaspartyl peptidase 1)
- GALNT2 (polypeptide N-acetylgalactosaminyltransferase 2)
- COG7 (component of oligomeric golgi complex 7)
- ARID1A (AT-rich interaction domain 1A)
- PTK2B (protein tyrosine kinase 2 beta)
- HEG1 (heart development protein with EGF like domains 1)
- ACTG1 (actin gamma 1)
- C11orf71 (chromosome 11 open reading frame 71)
- SH3BP5 (SH3 domain binding protein 5)
- CSF3R (colony stimulating factor 3 receptor)
- B3GALT1 (beta-1,3-galactosyltransferase 1)
- AKR1B1 (aldo-keto reductase family 1 member B)
- EDEM3 (ER degradation enhancing alpha-mannosidase like protein 3)
- FAM149B1 (family with sequence similarity 149 member B1)
- TLCD3A (TLC domain containing 3A)
- CYP2J2 (cytochrome P450 family 2 subfamily J member 2)
- UTP25 (UTP25 small subunit processome component)
- ATP6V1E1 (ATPase H+ transporting V1 subunit E1)
- RITA1 (RBPJ interacting and tubulin associated 1)
- ANKRD12 (ankyrin repeat domain 12)
- CIAO3 (cytosolic iron-sulfur assembly component 3)
- MELK (maternal embryonic leucine zipper kinase)
- GTF2E2 (general transcription factor IIE subunit 2)
- ALDOB (aldolase, fructose-bisphosphate B)
- PPAN (peter pan homolog)
- ANKRD10 (ankyrin repeat domain 10)
- ARHGAP33 (Rho GTPase activating protein 33)
- SLC35A1 (solute carrier family 35 member A1)
- P4HA2 (prolyl 4-hydroxylase subunit alpha 2)
- TRIM13 (tripartite motif containing 13)
- RENBP (renin binding protein)
- ARG2 (arginase 2)
- CD81 (CD81 molecule)
- DDX31 (DEAD-box helicase 31)
- AKAP8L (A-kinase anchoring protein 8 like)
- ERLIN1 (ER lipid raft associated 1)
- CDH3 (cadherin 3)
- PLCE1 (phospholipase C epsilon 1)
- ELAC2 (elaC ribonuclease Z 2)
- APOE (apolipoprotein E)
- AMT (aminomethyltransferase)
- TMEM258 (transmembrane protein 258)
- AMZ2 (archaelysin family metallopeptidase 2)
- FBXL12 (F-box and leucine rich repeat protein 12)
- BCAT2 (branched chain amino acid transaminase 2)
- DDX28 (DEAD-box helicase 28)
- BSPRY (B-box and SPRY domain containing)
- AP2S1 (adaptor related protein complex 2 subunit sigma 1)
- CALM3 (calmodulin 3)
- SMC1A (structural maintenance of chromosomes 1A)
- BNC2 (basonuclin zinc finger protein 2)
- AQP1 (aquaporin 1 (Colton blood group))
- GPR22 (G protein-coupled receptor 22)
- ZC3H7B (zinc finger CCCH-type containing 7B)
- HCG4B (HLA complex group 4B)
- ODR4 (odr-4 GPCR localization factor homolog)
- CACNA1I (calcium voltage-gated channel subunit alpha1 I)
- CYLD (CYLD lysine 63 deubiquitinase)
- AMDHD2 (amidohydrolase domain containing 2)
- MAPKAPK5-AS1 (MAPKAPK5 antisense RNA 1)
- ZNF586 (zinc finger protein 586)
- HNF4G (hepatocyte nuclear factor 4 gamma)
- EN1 (engrailed homeobox 1)
- CRCP (CGRP receptor component)
- MBNL1 (muscleblind like splicing regulator 1)
- COPZ2 (coat protein complex I subunit zeta 2)
- UBE2C (ubiquitin conjugating enzyme E2 C)
- CACNG4 (calcium voltage-gated channel auxiliary subunit gamma 4)
- CCR9 (C-C motif chemokine receptor 9)
- CBL (Cbl proto-oncogene)
- CENPI (centromere protein I)
- UBE3B (ubiquitin protein ligase E3B)
- UBQLN2 (ubiquilin 2)
- NOTCH1 (notch receptor 1)
- STIMATE (STIM activating enhancer)
- DSG2 (desmoglein 2)
- SORBS3 (sorbin and SH3 domain containing 3)
- BATF (basic leucine zipper ATF-like transcription factor)
- CASKIN2 (CASK interacting protein 2)
- SIRT3 (sirtuin 3)
- ARHGAP44 (Rho GTPase activating protein 44)
- ADH5 (alcohol dehydrogenase 5 (class III), chi polypeptide)
- HERC6 (HECT and RLD domain containing E3 ubiquitin protein ligase family member 6)
- MTHFD2 (methylenetetrahydrofolate dehydrogenase (NADP+ dependent) 2, methenyltetrahydrofolate cyclohydrolase)
- ERGIC3 (ERGIC and golgi 3)
- JPT2 (Jupiter microtubule associated homolog 2)
- GARRE1 (granule associated Rac and RHOG effector 1)
- ARHGAP35 (Rho GTPase activating protein 35)
- SLC66A2 (solute carrier family 66 member 2)
- SLC27A3 (solute carrier family 27 member 3)
- KAT6A (lysine acetyltransferase 6A)
- CCDC59 (coiled-coil domain containing 59)
- FNBP1 (formin binding protein 1)
- HOMER2 (homer scaffold protein 2)
- CCL25 (C-C motif chemokine ligand 25)
- PKP3 (plakophilin 3)

Down-regulated or lower (63):
- HLA-DRA (major histocompatibility complex, class II, DR alpha)
- ASB8 (ankyrin repeat and SOCS box containing 8)
- APMAP (adipocyte plasma membrane associated protein)
- GRIN1 (glutamate ionotropic receptor NMDA type subunit 1)
- ADCK2 (aarF domain containing kinase 2)
- CCL5 (C-C motif chemokine ligand 5)
- CD3G (CD3 gamma subunit of T-cell receptor complex)
- CCDC33 (coiled-coil domain containing 33)
- MTCL1 (microtubule crosslinking factor 1)
- DCP1A (decapping mRNA 1A)
- CTNNA1 (catenin alpha 1)
- CAPN9 (calpain 9)
- AFF1 (ALF transcription elongation factor 1)
- FZR1 (fizzy and cell division cycle 20 related 1)
- TM4SF1 (transmembrane 4 L six family member 1)
- EHMT1 (euchromatic histone lysine methyltransferase 1)
- TUBB6 (tubulin beta 6 class V)
- CADM4 (cell adhesion molecule 4)
- DNAJA2 (DnaJ heat shock protein family (Hsp40) member A2)
- EPOR (erythropoietin receptor)
- ALDOC (aldolase, fructose-bisphosphate C)
- APRT (adenine phosphoribosyltransferase)
- GPAA1 (glycosylphosphatidylinositol anchor attachment 1)
- NR4A3 (nuclear receptor subfamily 4 group A member 3)
- CMA1 (chymase 1)
- DCPS (decapping enzyme, scavenger)
- DUSP7 (dual specificity phosphatase 7)
- COPS8 (COP9 signalosome subunit 8)
- FERMT2 (FERM domain containing kindlin 2)
- ADO (2-aminoethanethiol dioxygenase)
- TMEM230 (transmembrane protein 230)
- ADK (adenosine kinase)
- CTTN (cortactin)
- ANO10 (anoctamin 10)
- ALDOA (aldolase, fructose-bisphosphate A)
- CLEC1B (C-type lectin domain family 1 member B)
- SGF29 (SAGA complex associated factor 29)
- ASGR1 (asialoglycoprotein receptor 1)
- FFAR2 (free fatty acid receptor 2)
- ZNF821 (zinc finger protein 821)
- CCDC40 (coiled-coil domain 40 molecular ruler complex subunit)
- LSM14A (LSM14A mRNA processing body assembly factor)
- DYRK1B (dual specificity tyrosine phosphorylation regulated kinase 1B)
- CTAGE11P (CTAGE family member 11, pseudogene)
- ELK4 (ETS transcription factor ELK4)
- MARS1 (methionyl-tRNA synthetase 1)
- BBS4 (Bardet-Biedl syndrome 4)
- NPY (neuropeptide Y)
- CCHCR1 (coiled-coil alpha-helical rod protein 1)
- DSP (desmoplakin)
- CPSF7 (cleavage and polyadenylation specific factor 7)
- GPD2 (glycerol-3-phosphate dehydrogenase 2)
- ATP2A3 (ATPase sarcoplasmic/endoplasmic reticulum Ca2+ transporting 3)
- CD4 (CD4 molecule)
- IGSF3 (immunoglobulin superfamily member 3)
- ALPL (alkaline phosphatase, biomineralization associated)
- NQO2 (N-ribosyldihydronicotinamide:quinone dehydrogenase 2)
- SPAG7 (sperm associated antigen 7)
- DBP (D-box binding PAR bZIP transcription factor)
- BMP7 (bone morphogenetic protein 7)
- COPB2 (coat protein complex I subunit beta 2)
- CD164 (CD164 molecule)
- DPT (dermatopontin)
